Organism: Homo sapiens
Source: Enrichr library LINCS L1000 Chem Pert Consensus Sigs
Set type: genes differentially expressed after treatment with a drug or compound
Resource: https://maayanlab.cloud/sigcom-lincs/#/Download

Up-regulated or higher (244):
A2M, ABCB1, ABHD17B, ABHD2, ACYP1, ADAM10, ADAMTSL3, ADM, AKT1, ALDH1L1, ALDH3A1, ALOX5, ARHGAP44, ARMC1, ASPH, ASPM, ATAD2, ATP5ME, AZIN1, BASP1, BCL2L2, BRD3OS, C1QA, C1R, C1S,
C2CD5, CA11, CA2, CALML3, CANX, CCNA2, CCND2, CCNG2, CD164, CD9, CDC14B, CDK6, CDKN2C, COPS7A, COQ8A, CREBZF, CRK, CSRP2, CXADR, CYP27A1, CYP2E1, DDX3X, DEGS1, DES, DHRS2,
DIXDC1, DKK3, DUSP1, E2F2, ELP1, EMP2, EPHB2, ETS2, EXO1, EXOC5, F12, FABP5, FABP6, FAIM, FAM13A, FANCL, FBXO21, FGFR3, FHL1, FMO3, FOXA1, FOXF1, FOXF2, G0S2, GAL,
GGH, GLUD2, GMCL1, GNA11, GNAI1, GNAL, GNAS, GPX1, GSR, GTF2I, HDGFL3, HIP1R, HK2, HLA-DQA1, HLA-DRA, HLF, HMG20B, HMGB2, HNRNPA3, HSD11B1, HSPA4, HSPE1, ITGA6, ITM2C, IVNS1ABP,
KANK1, KANK2, KCNS3, KDM3A, KIAA0753, KIF14, KIF20A, KRAS, KRT13, LAMA4, LDHB, LEF1, LMAN1, LONP2, LRP4, LYZ, MAGEA1, MAGEA12, MAP7, MARCKS, MCAM, MCM4, ME2, MEIS1, MEIS2,
MELK, MFSD12, MID1, MME, MMP12, MMP9, MN1, MRPL15, MTR, MZB1, NBEA, NDRG4, NFKB2, NOL3, NPTX2, NPY, OLFM4, PAN2, PARP2, PBX3, PCLAF, PCP4, PDE10A, PDE3B, PDE8B,
PDLIM3, PDZD2, PERP, PFKM, PHLPP1, PKIG, PLCB4, PLCL1, PLEKHA5, POLE2, PPP1R3C, PPP4R3A, PRKCA, PRPS2, PRUNE2, PSCA, PTCH1, PTGS1, PTPRD, PTPRN2, PUF60, RAD21, RARRES1, RARRES2, RB1CC1,
RBM12B, REEP1, REG1A, REG3A, RHOB, RNF128, RNF130, ROBO1, RPS4Y1, RRM2, S100A7, S100A8, SASH1, SCARB2, SEMA6A, SERPINB2, SERPINB4, SETBP1, SKP2, SLBP, SLC1A1, SLC1A3, SLC4A4, SMAD4, SMC1A,
SMC2, SMURF2, SNRPD1, SORBS1, SPARCL1, SPIN1, SPOCK1, SPON1, SPON2, SPRR3, SPRY2, SPTBN1, SRSF1, SYBU, TAF9B, TAOK3, TBC1D31, TBL1XR1, TCF3, TFF1, THBS4, TIMM13, TLE5, TMEM158, TNIK,
TOP2A, TRIB2, TRMT11, TSPYL4, TTN, TYMS, TYROBP, UBQLN2, USP13, USP18, VPREB1, WASHC4, WBP11, YBX3, YPEL1, ZC4H2, ZFHX4, ZKSCAN1, ZNF302

Down-regulated or lower (242):
ABCG2, ACKR1, ACOT9, ACTA2, ADGRF5, ADO, AIM2, AKR1C1, AKR1C2, AKR1C3, ALCAM, AMIGO2, AP2A2, APOH, AQP1, AREG, ARHGEF2, ARHGEF3, ARL4A, ARMCX6, ASCL1, ASNS, ATP6V0D1, ATP6V0E1, ATP6V1D,
BATF, BCL3, BGN, BHLHE40, BRD4, CALCRL, CASP10, CAT, CCL18, CD2, CD55, CDC25B, CDC42, CDH1, CDK2AP2, CDK5R1, CEACAM6, CEMIP, CEMIP2, CFI, CHAC1, CHEK2, CHFR, CHMP2B, CLEC2B,
CLEC3B, CLIC2, CLIC3, CLIC5, COL2A1, COL3A1, CPB1, CREB3L2, CST3, CTSZ, CXCL14, CXCL2, CXCL8, CYB5R1, CYP1B1, DAPK1, DCN, DDIT4, DGKA, DHCR24, DIO1, DKK1, DNAJB9, DNAJC12, EFHD1,
EFNA1, EGR1, EGR2, EGR3, EHD1, EIF2AK1, EMP1, EPCAM, EPHX1, ESR1, ESYT1, EVI2A, FBP1, FEZ1, FLRT3, FTH1, FXYD5, G6PD, GALNT10, GALNT3, GALNT6, GCNT3, GFPT2, GLDC, GNAI2,
GRAMD2B, GSTM3, GULP1, HAL, HK1, HPGD, HSD17B12, HTATIP2, ID1, IGFBP4, IGFBP6, IL13RA2, IL32, INHBB, INSIG1, ISG20, ISLR, JAG1, JAM2, KAZN, KLF10, KLRB1, KRT14, KRT17, KRT18,
KRT19, KRT81, LAMC2, LAPTM4B, LEPR, LMO3, LRRC17, LTBP1, LTBP3, LUM, LY96, MALL, MAP3K8, MCOLN1, MFAP2, MFAP5, MGP, MICAL2, MMP7, MSLN, MYL12B, NAT1, NCOA4, NCOR2, NDP,
NEBL, NEDD9, NFKBIA, NKX2-1, NMB, NNMT, NOTCH1, NOTCH2, NPY1R, NRGN, NSMF, NUPR1, ODC1, OLFML3, OPTN, ORM1, PCSK6, PER2, PFDN5, PGGHG, PHGDH, PHLDA2, PMAIP1, PON3, PPA1,
PPP1R16B, PRKCQ, PRSS21, PSMG1, PTGS2, PTX3, RAMP1, RASGRP1, RBP4, RELB, RGS4, RHOC, RPS6KA2, RTN3, S100A10, S100P, SCRG1, SDC4, SELENBP1, SELENOP, SERF2, SERPINA5, SERPINE2, SFRP4, SIDT2,
SLA, SLC20A1, SLC25A44, SLC30A1, SLC3A2, SLC46A3, SLC7A5, SLPI, SND1, SPINT2, SRGN, STX12, STX6, STXBP1, SUSD6, TACSTD2, TAGLN, TCIM, TCIRG1, TFPI, THBD, THBS1, THBS2, TLR4, TM4SF1,
TM4SF4, TMEM126B, TNFRSF1B, TNFRSF25, TOMM34, TRAF4, TSC22D3, TSPAN8, TXNDC9, UPP1, VAMP8, VPS28, VPS35, WBP1L, YTHDF1, ZDHHC6, ZNF410

Set: Atenolol
